# CRCGN014_HEPG2_3H:P07

Organism: Homo sapiens
Source: Harmonizome dataset Carcinogenome Chemical Perturbation Carcinogenicity Signatures
Set type: small molecule perturbation
Association: gene-small molecule perturbation associations by differential expression of gene following small molecule perturbation
Measurement: gene expression by L1000 assay

n-(1-naphthyl)ethylenediamine.2hcl 40.0 um perturbation at 3 h in HEPG2 (Carcinogenome)

Increased expression (51):
ABCC5, DDIT4, ANO1, SFTPB, CHN1, GNAI1, MEST, HMGCR, IKBKE, ADRB2, KDM3A, NUDT9, TIAM1, LYN, HERC6, BACE2, H2BC12, CGRRF1, PPARG, C2CD2, KAT6A, HEBP1, HMGCS1, ID2, LOC122526780,
VGLL4, TRIB3, EVL, NPDC1, MX1, HYOU1, MTHFD2, FOXF2, MSMO1, ZFP36, WFS1, CIRBP, HMG20B, MLLT11, CCNF, DNAJA3, DLX5, RALGDS, PSG2, DIO2, ATXN2, TSHZ2, ZNF112, HIGD1B, GPRC5D,
PCK2

Decreased expression (53):
LDHD UBE3C IER3 DNM1L PKIG ZDHHC6 CD320 TLR4 SUPV3L1 TLCD3A SLC2A6 MAPK13 PECR RXYLT1 CDC20 CASP7 CD58 PPP2R3C SLC35F2 CAB39 NGRN JMJD6 PLS1 LSM6 DUSP6
ST6GALNAC2 HLA-DMA AZGP1 CTPS1 EDEM1 PCMT1 G3BP1 SLC38A10 FOSL1 TRAP1 AGMAT ZYX INTS3 ILK PDSS1 RNASE2 CENPS-CORT DSCC1 GRWD1 RAB32 ITGAE YME1L1 ABHD6 TRIB1 IBTK
ASL TXNDC9 LACTB2
